# LJP006 BT20 24H-WYE-125132-0.12

Organism: Homo sapiens
Source: Enrichr library LINCS L1000 Chem Pert
Set type: genes differentially expressed after treatment with a drug or compound
Resource: https://clue.io/

Up-regulated or higher (92):
- LXN (latexin)
- ANG (angiogenin)
- C1RL (complement C1r subcomponent like)
- HSPA1A (heat shock protein family A (Hsp70) member 1A)
- NEAT1 (nuclear paraspeckle assembly transcript 1)
- KLHL24 (kelch like family member 24)
- JUP (junction plakoglobin)
- RGS10 (regulator of G protein signaling 10)
- PGGHG (protein-glucosylgalactosylhydroxylysine glucosidase)
- DHRS3 (dehydrogenase/reductase 3)
- SULF1 (sulfatase 1)
- PIK3IP1 (phosphoinositide-3-kinase interacting protein 1)
- ERBB3 (erb-b2 receptor tyrosine kinase 3)
- TMSB15A (thymosin beta 15A)
- TSPAN4 (tetraspanin 4)
- HBP1 (HMG-box transcription factor 1)
- SELENOP (selenoprotein P)
- ANK3 (ankyrin 3)
- COL9A2 (collagen type IX alpha 2 chain)
- SH3BGRL (SH3 domain binding glutamate rich protein like)
- MPHOSPH8 (M-phase phosphoprotein 8)
- PECR (peroxisomal trans-2-enoyl-CoA reductase)
- NRIP1 (nuclear receptor interacting protein 1)
- ITM2B (integral membrane protein 2B)
- NMRK1 (nicotinamide riboside kinase 1)
- AKAP9 (A-kinase anchoring protein 9)
- MT1F (metallothionein 1F)
- DEPP1 (DEPP autophagy regulator 1)
- PIGP (phosphatidylinositol glycan anchor biosynthesis class P)
- RNASE4 (ribonuclease A family member 4)
- IL2RG (interleukin 2 receptor subunit gamma)
- CHI3L1 (chitinase 3 like 1)
- SCNN1A (sodium channel epithelial 1 subunit alpha)
- PSD3 (pleckstrin and Sec7 domain containing 3)
- FST (follistatin)
- SLC38A1 (solute carrier family 38 member 1)
- HLA-DQB1 (major histocompatibility complex, class II, DQ beta 1)
- PPBP (pro-platelet basic protein)
- CXCL9 (C-X-C motif chemokine ligand 9)
- FN1 (fibronectin 1)
- GLUL (glutamate-ammonia ligase)
- MSL1 (MSL complex subunit 1)
- RBM47 (RNA binding motif protein 47)
- LGALS8 (galectin 8)
- ABCA1 (ATP binding cassette subfamily A member 1)
- CD9 (CD9 molecule)
- CAST (calpastatin)
- FOLR1 (folate receptor alpha)
- MTUS1 (microtubule associated scaffold protein 1)
- HLA-DQA1 (major histocompatibility complex, class II, DQ alpha 1)
- GABARAPL1 (GABA type A receptor associated protein like 1)
- KIF13B (kinesin family member 13B)
- YPEL5 (yippee like 5)
- HLA-DPA1 (major histocompatibility complex, class II, DP alpha 1)
- SAT1 (spermidine/spermine N1-acetyltransferase 1)
- HNMT (histamine N-methyltransferase)
- SOX4 (SRY-box transcription factor 4)
- MAN2A1 (mannosidase alpha class 2A member 1)
- ARMCX1 (armadillo repeat containing X-linked 1)
- DKK3 (dickkopf Wnt signaling pathway inhibitor 3)
- CFB (complement factor B)
- TPP1 (tripeptidyl peptidase 1)
- AHNAK2 (AHNAK nucleoprotein 2)
- RAB13 (RAB13, member RAS oncogene family)
- HMOX1 (heme oxygenase 1)
- CCPG1 (cell cycle progression 1)
- CFLAR (CASP8 and FADD like apoptosis regulator)
- OBSL1 (obscurin like cytoskeletal adaptor 1)
- LRRC15 (leucine rich repeat containing 15)
- CDK19 (cyclin dependent kinase 19)
- LTF (lactotransferrin)
- KLHDC2 (kelch domain containing 2)
- CRIP1 (cysteine rich protein 1)
- RGCC (regulator of cell cycle)
- TFPI2 (tissue factor pathway inhibitor 2)
- SORL1 (sortilin related receptor 1)
- CP (ceruloplasmin)
- CFI (complement factor I)
- KIF14 (kinesin family member 14)
- AZGP1 (alpha-2-glycoprotein 1, zinc-binding)
- JMJD1C (jumonji domain containing 1C)
- CTSS (cathepsin S)
- PBLD (phenazine biosynthesis like protein domain containing)
- ERBB4 (erb-b2 receptor tyrosine kinase 4)
- COL11A1 (collagen type XI alpha 1 chain)
- CREBL2 (cAMP responsive element binding protein like 2)
- NR4A2 (nuclear receptor subfamily 4 group A member 2)
- NBR1 (NBR1 autophagy cargo receptor)
- DNAJB2 (DnaJ heat shock protein family (Hsp40) member B2)
- CYTH1 (cytohesin 1)
- GRN (granulin precursor)
- NIBAN1 (niban apoptosis regulator 1)

Down-regulated or lower (73):
MTCH2, MCM3, GINS2, CTPS1, ADGRG2, SERPINB4, TLCD3A, ENOPH1, RANBP1, POLE2, TYMS, MYBL1, CDC25A, SPRR1A, GSTM3, CIAPIN1, TGFA, UNG, TMEM47, SUB1, CYB561, PAICS, CDC6, CENPU, TUBB,
C1QBP, PGM1, HOPX, HSPA8, GATAD2A, SMARCA4, CYP1B1, MRPL42, CSRP1, CSE1L, IGFBP5, EIF4E, TNC, SRM, CYB5A, PSMG1, RFC5, CDC45, TUBB6, CCT2, PRDX2, LRRC59, PMP22, PNP, NME1,
DDIT4, SFN, S100A7, SERPINE2, RGS2, DTL, AK2, ENO1, RFC4, LAPTM4B, ICMT, PGK1, SQLE, KRT6B, STRA13, MRPS2, AKR1B10, MRPL12, PLOD2, PPP3CA, PPIF, BNIP3, HDHD5
